CPC004 HEPG2 6H-menadione-10.0
Homo sapiens, Enrichr library LINCS L1000 Chem Pert

Set type: genes differentially expressed after treatment with a drug or compound
Resource: https://clue.io/

Up-regulated or higher (135):
CHD8, SYNGR3, UBQLN2, CORO1A, SH3BP5, DTNA, ZSWIM1, ITGB6, ARHGAP33, P2RY13, AKR1B1, BLTP1, FUBP1, PRCP, EGFR, CAPZA2, BNC2, CEP72, ARHGEF3, UGCG, AKT3, UTP14A, ATP11A, TBC1D1, PKP3,
TIMM9, ZWILCH, SLC5A6, CA4, EDEM3, CNPY2, CACNG4, ZSCAN2, APOE, CDC40, RPAP1, CTRB2, MOG, CARMIL1, ASMTL, PRKAG2, WSB1, LINC01565, SMNDC1, GABRB3, ZSCAN5A, CLDN7, REEP5, ADCYAP1, ARHGAP35,
RGS10, ARPC2, HOMER2, TCP10L3, ITGB4, IL21R, ZNF148, DCAF11, HLTF, HNF4G, NTRK2, ALDH3A1, FAH, HLF, CHMP1B, CFH, ADAMTS7, ERG, DDX31, ATP6V0E1, HTR5A, ADRA2B, ARHGAP28, ERGIC3, EP300,
AOX1, MYO1F, BCLAF1, CACNG5, LAP3, ZNF329, FOXC2, NABP1, CALU, ACSBG1, ATP2B3, ASB4, EIF4E2, CD81, CLN3, METTL4, ZWINT, ACTG1, ITGB5, GPR107, HSP90B1, PNMA2, ATP5F1D, ABCA1, SPIDR,
CYP51A1, B3GALT1, P4HTM, CACNA1I, DKK3, AP1M2, GCFC2, PTK2B, GJB5, BAG3, FBXL12, FAM149B1, CYLD, ASIC2, SLC14A2, ZC3H7B, AASS, AQP1, CCDC59, KCND3, IGHM, BAG4, ZSCAN18, C11orf71, KCNJ12,
HEBP1, BAP1, KLHL20, HNRNPAB, DPM2, HAVCR1, HDAC6, SIRT3, JPT2, DICER1

Down-regulated or lower (28):
- AGXT (alanine--glyoxylate aminotransferase)
- FTSJ1 (FtsJ RNA 2'-O-methyltransferase 1)
- ATP6V1D (ATPase H+ transporting V1 subunit D)
- C6orf62 (chromosome 6 open reading frame 62)
- CAPRIN1 (cell cycle associated protein 1)
- IGFBP2 (insulin like growth factor binding protein 2)
- ASCC3 (activating signal cointegrator 1 complex subunit 3)
- OXCT1 (3-oxoacid CoA-transferase 1)
- ICAM3 (intercellular adhesion molecule 3)
- BRD4 (bromodomain containing 4)
- ASGR1 (asialoglycoprotein receptor 1)
- DAXX (death domain associated protein)
- CUL4B (cullin 4B)
- RAB27A (RAB27A, member RAS oncogene family)
- CCNC (cyclin C)
- PRB1 (proline rich protein BstNI subfamily 1)
- NR3C2 (nuclear receptor subfamily 3 group C member 2)
- ACTG1 (actin gamma 1)
- RARB (retinoic acid receptor beta)
- FCER2 (Fc epsilon receptor II)
- AGGF1 (angiogenic factor with G-patch and FHA domains 1)
- CYP2A7 (cytochrome P450 family 2 subfamily A member 7)
- ARTN (artemin)
- RMC1 (regulator of MON1-CCZ1)
- ASS1 (argininosuccinate synthase 1)
- CAPNS1 (calpain small subunit 1)
- ISL1 (ISL LIM homeobox 1)
- TFDP1 (transcription factor Dp-1)
